GSE169152 3 V 2 IBRUTINIB HUMAN
Homo sapiens, Enrichr library RummaGEO DrugPerturbations 2025

Study: GSE169152
Set type: genes differentially expressed after treatment with a drug or compound
Resource: https://rummageo.com/

Up-regulated or higher (1073):
AAR2, ABCA1, ABCB4, ABCF1, ABCG1, ABCG2, ABHD6, ABI3BP, ACADVL, ACBD7, ACE, ACO1, ACSF2, ACTL8, ACTR8, ADA, ADAMTS7, ADGRB2, ADNP2, ADPRHL1, AEBP1, AFF3, AGAP1, AGAP3, AGBL1,
AGO3, AGPAT3, AIMP2, AK4, AKNAD1, ALDH18A1, ALDH4A1, ALDH5A1, ALPK3, AMN, ANAPC5, ANKMY2, ANKRD10, ANKRD30B, ANKRD42, ANKRD60, ANKS1A, ANOS1, ANXA4, ANXA6, AP5Z1, APCDD1, APH1B, API5, APOBEC3C,
APOBEC3F, APOBEC3G, APP, AQP5, ARGLU1, ARHGAP23, ARHGAP24, ARHGEF7, ARID4A, ARL16, ARL17B, ARRB1, ARRDC2, ARSG, ARVCF, AS3MT, ASAP1, ASPHD2, ASS1, ATAD3B, ATAD5, ATF5, ATF7IP2, ATG4A, ATP10D,
ATP1A3, ATP2A3, ATP4B, ATP6V0A2, ATP6V1A, ATP8B2, ATXN1L, AVL9, AVPI1, B4GALT1, BACH2, BAHCC1, BBS2, BBS9, BCAR3, BCAS2, BCAT2, BCL11B, BCL6B, BCORL1, BEND3, BGN, BHLHE23, BICD2, BICDL1,
BLMH, BLNK, BLTP3A, BLTP3B, BLVRA, BLVRB, BMAL2, BPHL, BRSK1, BTAF1, BTN2A2, BTRC, BYSL, BZW2, C19orf81, C1D, C1GALT1, C3orf52, C5orf22, C9orf78, C9orf85, CACNA2D3, CALML6, CAMK2N1, CAMKV,
CARMIL2, CASD1, CASK, CASS4, CBARP, CBFA2T3, CBX4, CCDC117, CCDC154, CCDC59, CCDC88C, CCNE1, CCNE2, CCNT1, CCP110, CCZ1B, CD24, CD2AP, CD38, CD4, CD79B, CD82, CD83, CD84, CD9,
CDC40, CDC42BPA, CDC42BPB, CDCA7L, CDK20, CDK8, CDON, CDS2, CDV3, CECR2, CELSR3, CENPC, CEP104, CEP164, CEP290, CERS4, CFAP410, CFAP44, CHFR, CHRNA1, CHRNB4, CHST12, CHST2, CHST7, CIAO3,
CIROZ, CLCC1, CLDN12, CLEC20A, CLN3, CLSTN1, CLTC, CLYBL, CMAS, CMTM7, CNFN, CNNM2, CNOT12, COA1, COASY, COBL, COG6, COL5A1, COL9A3, COPS7B, COPS8, COX19, CPAMD8, CPM, CPT1A,
CRACD, CRAMP1, CREG1, CRIM1, CROT, CRY1, CRYBG1, CSF2RB, CT45A1, CT45A10, CT45A5, CTC1, CTIF, CTPS2, CUL4A, CWF19L1, CXCR4, CYBRD1, CYP2W1, CYP4A22, CYTH3, DACT1, DAGLB, DAXX, DBNL,
DCAF12, DCP1A, DCT, DDC, DDHD2, DDIT3, DDN, DDR1, DDX39A, DDX3Y, DDX56, DECR2, DENND5B, DGKA, DHRS2, DHX40, DIS3, DLL3, DMTN, DMXL2, DNAAF3, DNAH10, DNAH11, DNAJC3, DNMBP,
DOCK10, DOCK9, DOK3, DOK7, DOP1B, DPEP1, DPF1, DPY19L1, DPY19L2, DPY30, DRC9, DTNBP1, DTWD2, DTX1, DUSP12, DUSP16, DUSP6, DYM, DYRK3, E2F1, E2F2, EARS2, ECH1, ECI2, EDA,
EDARADD, EDEM1, EDRF1, EHD1, EIF2AK1, EIF3B, EIF4A3, EIF5, ELFN2, ELMO1, ELOVL2, ELP5, EMC10, EME2, EML2, EML6, EMP2, ENDOD1, ENDOU, ENOSF1, ENPP2, EPDR1, EPOP, ERAP2, ERCC5,
ERGIC1, ERMP1, ESAM, ESCO1, ESR1, ETS1, ETV5, EVC, EVC2, EXOC5, EXOC6B, EXTL1, EXTL2, F12, F2RL3, FA2H, FAM161A, FAM217B, FAM234B, FAM241A, FAN1, FANCM, FAXC, FBXL16, FBXL3,
FBXL4, FBXO22, FBXO36, FECH, FER, FERMT2, FHIT, FIGNL1, FIP1L1, FLCN, FLII, FLOT1, FNBP1, FOXK1, FOXO1, FOXP1, FOXRED2, FSD1, FTSJ3, G3BP1, GADD45A, GALNT14, GALNT15, GARIN5A, GARS1,
GAS2L2, GAS7, GBE1, GBP4, GCC1, GCH1, GCLM, GCNT1, GCSAM, GFOD1, GFRA1, GGA2, GID8, GK5, GKN1, GLCCI1, GLI3, GLIPR1L1, GLRX, GLS2, GLTP, GMCL1, GNA13, GNG13, GNG7,
GNL1, GNL2, GNL3L, GOLGA8B, GPAM, GPER1, GPIHBP1, GPLD1, GPR155, GPR160, GPR75-ASB3, GPRC5B, GPRIN1, GPSM1, GPT2, GPX7, GRAMD1B, GRAP, GRID1, GRTP1, GSDMB, GTF2H4, GUCY1A1, GUCY2C, GUSB,
GYG1, GZMK, H1-0, HABP4, HACE1, HAGHL, HARS1, HERC3, HERC5, HEXIM1, HHLA2, HIP1R, HLA-DRB1, HLA-DRB4, HLA-F, HOXC10, HPS3, HPS4, HRK, HRNR, HS3ST3B1, HS6ST1, HSF4, HUS1, IBTK,
ICOSLG, ID4, IFI44, IFIT3, IFNAR1, IGLL1, IGSF8, IKZF2, INTS15, INTS2, INTS6, IPO5, IQSEC1, IRF4, ISM1, ITGA5, ITGA6, ITLN1, ITPR3, JADE2, JADE3, JDP2, KBTBD11, KBTBD2, KCNJ12,
KCNJ2, KCNK6, KCNS3, KCTD17, KDM1B, KDM4C, KDM5D, KIAA0040, KIAA1671, KIF20B, KIF26A, KIRREL2, KLHDC4, KLHL12, KLHL18, KLHL2, KLHL21, KLHL3, KLHL6, KLHL7, KLHL8, KMT5A, KREMEN2, L3MBTL1, LAIR1,
LAMB4, LAMP3, LARGE1, LDHD, LDLRAD3, LDLRAD4, LFNG, LGALS8, LGR5, LHX2, LIG4, LIMK2, LLGL1, LMNTD1, LNX1, LONP2, LPAR2, LRCH1, LRFN3, LRIG1, LRP11, LRRC37A2, LRRC8D, LTBP3, LTBP4,
LYAR, LYSMD2, MACROD1, MAD1L1, MAFK, MALSU1, MAML2, MAP2K3, MAP3K6, MAP4K5, MAPK13, MAPK8IP3, MAPKAPK2, MARCHF3, MARVELD2, MCAM, MCF2L2, MCHR1, MCM3, MCM6, MCM8, MCTP2, MCU, MDFI, MDM2,
MDM4, MED23, METAP1, METRN, MEX3A, MFNG, MICALL2, MIOS, MISP, MITD1, MKRN3, MLLT11, MLXIP, MMP12, MNS1, MOSMO, MPP2, MPP7, MPPED2, MRM2, MRNIP, MRPL32, MRPS5, MSI2, MSL2,
MT1G, MT1H, MT1X, MTCL1, MTERF1, MTHFD1L, MTHFD2, MTMR1, MXI1, MYB, MYC, MYEF2, MYH10, MYH3, MYLK, MYO10, MYO5C, MZB1, N4BP3, NAB1, NADK, NADK2, NAMPT, NANP, NAPEPLD,
NARS1, NAV1, NBPF1, NBPF10, NBPF12, NCALD, NCOA7, NDRG4, NDUFAF7, NEDD4, NEIL1, NFATC4, NFIA, NFIX, NGLY1, NHLRC1, NHLRC3, NHSL1, NIBAN3, NIPA1, NKAIN4, NLGN2, NLK, NLRC5, NNT,
NOD1, NOL3, NOM1, NOMO3, NOP9, NOTCH2, NPY, NRDE2, NRN1, NRTN, NSG1, NSUN2, NT5C2, NT5C3A, NUDCD3, NUP107, NUP42, NUP58, NXN, NXPE3, NXPH4, OAS2, OAS3, OBI1, OBSCN,
OGDH, OLFML1, OPALIN, OPN3, OPTN, OR13A1, OSBPL1A, OSBPL3, OSR2, OTUD3, OTUD4, P2RX7, P4HTM, PACSIN3, PAG1, PAGE4, PALS2, PAPPA, PAQR6, PARP1, PARP10, PARP14, PATJ, PCBP4, PCDH9,
PCDHB14, PCDHB15, PCDHGA4, PCDHGA6, PCGF5, PCID2, PCOLCE2, PCYT1A, PDCD6IP, PDE1B, PDE4A, PDE4B, PDGFA, PDGFRA, PDLIM1, PDPR, PDXK, PER2, PERCC1, PFKM, PGA4, PGBD5, PHACTR3, PHC3, PHEX,
PHF14, PHF21B, PHF8, PHLDA3, PHYH, PI4K2A, PIGU, PIK3AP1, PIK3CA, PIK3CG, PIK3R2, PITPNM2, PKN3, PLCG1, PLCL2, PLD4, PLEKHA2, PLEKHA8, PLEKHG4B, PLIN3, PLS1, PM20D1, PMS2, PNN, PNPLA7,
POLH, POLM, POLR1G, POMT1, POU2AF1, PPFIA3, PPHLN1, PPM1E, PPP1R18, PPP4R3A, PPT2, PRAF2, PRG2, PRKAR1B, PRKCA, PRKCI, PRKCZ, PRKD2, PRR3, PRR5, PRRT4, PRUNE2, PRXL2B, PSAT1, PTEN,
PTGDR, PTPRE, PTPRF, PTPRS, PURB, PWWP3A, PXDN, QRSL1, RAB29, RAB3GAP1, RAB3IP, RABGAP1, RABGAP1L, RAG2, RANBP3L, RAP1B, RAP1GDS1, RAPGEF3, RAPGEF5, RARA, RASA2, RASA4, RASA4B, RASAL1, RASGRP2,
RASL10B, RBAK-RBAKDN, RBM26, RBM38, RCAN1, RCBTB1, RCSD1, REEP2, REPS1, RETREG1, RFK, RFX2, RGS16, RGS19, RGS8, RHOBTB1, RHOH, RHOV, RHPN1, RIMKLA, RIMKLB, RIMS3, RINT1, RIPK1, RIPOR1,
RITA1, RMI2, RNASEH2B, RNF144B, RNF169, RNF216, RNFT2, ROCK1, RP1L1, RP9, RPAIN, RPL22L1, RPS4Y2, RPS6KA5, RRAGD, RRBP1, RRN3, RRP9, RSRC2, RTN2, RTP3, RUFY1, S1PR3, SAMD1, SAMD10,
SARDH, SATB2, SBF2, SCARA5, SCML2, SDC1, SDE2, SEC14L2, SEC14L3, SEC24D, SEC61A1, SELENOI, SEPTIN7, SEPTIN8, SERAC1, SERPINE2, SERTAD2, SETDB2, SFMBT2, SGPL1, SGSM1, SH2D3A, SH2D4B, SH2D5, SHANK3,
SHCBP1, SHMT2, SIRT2, SLC16A6, SLC25A15, SLC25A37, SLC25A42, SLC35C1, SLC35D1, SLC35E3, SLC3A2, SLC41A1, SLC6A6, SLC6A9, SLC7A11, SLC7A5, SLC8B1, SLC9A7, SLCO2B1, SMAD1, SMAD7, SMOC2, SMYD3, SNAPC3, SNRK,
SNTB2, SNX13, SOBP, SOCS2, SOD2, SORBS3, SORL1, SOX18, SOX4, SP4, SPATA31A7, SPEM1, SPICE1, SPINT1, SPINT2, SPRING1, SPTBN1, SPTY2D1, SRC, SRCIN1, SREK1, SRPK2, SRRD, SRSF8, SSBP2,
SSH2, ST8SIA4, STAP1, STAT2, STC2, STK17A, STK24, STK32B, STK38, STX4, STYX, SUCLA2, SUCO, SUGT1, SUN1, SV2A, SV2B, SYK, SYNE1, SYNE3, SYNGAP1, SYNRG, SYTL1, SYVN1, TACR1,
TADA2B, TAFA5, TAX1BP1, TBC1D4, TBL1X, TBL1Y, TCERG1L, TCF7L2, TCHP, TCL1A, TEF, TERF2, TFDP2, TFIP11, TGDS, TGFA, THRA, THUMPD1, TIFA, TIMP2, TLE2, TLE4, TLR4, TMED4, TMEM130,
TMEM131L, TMEM156, TMEM183A, TMEM210, TMEM243, TMEM25, TMEM255B, TMEM263, TMEM59L, TMEM63A, TMEM63B, TMEM63C, TMOD2, TMPRSS6, TMSB4Y, TNFAIP3, TNFRSF14, TNFRSF21, TNK2, TOP2B, TOP3A, TOR1AIP1, TOR1B, TP53INP1, TP53INP2,
TPMT, TRAF3IP2, TRAP1, TRAPPC10, TRIB3, TRIM14, TRIM22, TRIM32, TRIM37, TRMT6, TRPM2, TSGA10, TSLIG3C, TSPAN33, TSPAN8, TSPAN9, TSPYL2, TTC1, TTC7A, TTR, TTYH2, TUBB2A, TUBB8B, TUBD1, TUBGCP3,
TWNK, TYW2, UBE2E2, UBE2J1, UBE2Q1, UBE3B, UBFD1, UCK2, UMAD1, UMODL1, UNC13B, UNC13D, UPF2, UQCC2, URGCP, USP38, USP42, USP48, USP49, USP9Y, UTP25, UTRN, UTS2R, UTY, UXS1,
VEGFA, VLDLR, VOPP1, VPREB1, VPREB3, VPS37B, VPS54, VPS8, VWCE, WARS1, WBP4, WDFY2, WDR36, WDR41, WIPF1, WIPI2, WNK4, WNT9A, WSB1, WWC3, XKR6, XPNPEP3, XXYLT1, YARS1, YBX2,
YKT6, ZBED1, ZBTB18, ZBTB21, ZBTB6, ZC3H13, ZCCHC14, ZDHHC11B, ZDHHC13, ZDHHC24, ZEB1, ZFAND4, ZFY, ZFYVE27, ZIM3, ZMAT3, ZMYM2, ZNF107, ZNF121, ZNF185, ZNF219, ZNF22, ZNF254, ZNF274, ZNF280A,
ZNF358, ZNF417, ZNF43, ZNF512B, ZNF518A, ZNF540, ZNF543, ZNF584, ZNF608, ZNF618, ZNF646, ZNF681, ZNF703, ZNF726, ZNF749, ZNF75A, ZNF772, ZNF799, ZNF827, ZNF831, ZNF844, ZNG1A, ZPR1

Down-regulated or lower (1748):
A2M, AADAT, AASDHPPT, ABCA2, ABCB1, ABCC4, ABHD4, ABR, ABTB1, ABTB3, ACCS, ACLY, ACO2, ACOT11, ACOT7, ACSL1, ACSL3, ACTN4, ACTR1A, ACVR2A, ACY3, ADA2, ADAM10, ADAM19, ADAM28,
ADAMTS1, ADAMTS10, ADAMTS18, ADAP1, ADCY6, ADCY7, ADCY8, ADGRA3, ADGRB3, ADGRL3, ADPRH, ADRB2, AGGF1, AGO4, AGPAT1, AGPAT2, AGPS, AHRR, AIF1, AIG1, AK5, AKNA, AKR1A1, AKR1B1, AKR1C3,
AKR7A2, AKT3, ALAD, ALAS1, ALCAM, ALDH1A1, ALDH3A2, ALDH7A1, ALG3, ALG8, AMIGO2, AMPD3, ANAPC15, ANGPT1, ANGPTL2, ANGPTL6, ANK2, ANKEF1, ANKLE1, ANKRD13B, ANKRD27, ANKRD28, ANKRD63, ANKS6, ANPEP,
ANTXR1, ANXA2, ANXA2R, AP1B1, APEH, APLP2, APMAP, APOBEC3B, APOLD1, APPL2, ARB2A, ARF5, ARFGAP3, ARHGAP10, ARHGAP17, ARHGAP19, ARHGAP30, ARHGAP32, ARHGAP9, ARHGDIA, ARHGDIB, ARHGEF11, ARHGEF12, ARHGEF3, ARHGEF40,
ARHGEF5, ARHGEF6, ARID1B, ARID3B, ARID5A, ARID5B, ARL2, ARL6, ARL6IP1, ARL6IP5, ARMC5, ARMC6, ARMCX2, ARPC2, ARPP21, ARRB2, ASAH2B, ASAP2, ASB2, ASGR2, ASH2L, ASIC2, ASPH, ASTN1, ATAD2,
ATL3, ATP10A, ATP1A4, ATP1B1, ATP2B1, ATP2B4, ATP6V1E2, ATP8B4, ATP9A, ATPAF1, ATRNL1, ATXN7L3B, AURKB, AUTS2, B3GALNT1, B3GNT5, B4GALT2, BABAM2, BACC1, BAIAP2L1, BAMBI, BARX1, BASP1, BATF, BAZ2B,
BBLN, BCAS4, BCAT1, BCHE, BCL2, BCL2L11, BCL6, BCL7A, BCL9L, BDNF, BEX3, BEX4, BHLHE41, BICC1, BID, BIN1, BIN2, BLK, BLM, BMAL1, BMF, BMP4, BMPR1A, BPNT2, BRF1,
BSG, BST2, BTBD2, BTBD3, BTBD6, BTN3A2, BUB1B, C11orf21, C11orf24, C11orf58, C17orf67, C1orf115, C1orf21, C1orf226, C1orf53, C1RL, C21orf58, C22orf39, C4orf54, C5, C5orf63, C8orf82, C8orf88, C9orf72, CA2,
CACFD1, CACNA2D1, CACNA2D4, CACNB3, CACNB4, CADM1, CADPS2, CALHM2, CALHM6, CAMK2D, CAMKK1, CAMSAP2, CAP1, CAPN1, CARD9, CARHSP1, CARMIL1, CASP1, CASP4, CASTOR2, CATSPER1, CBR1, CBX1, CCAR2, CCDC107,
CCDC110, CCDC127, CCDC149, CCDC188, CCDC57, CCDC69, CCDC74A, CCDC88B, CCL28, CCNA1, CCNA2, CCNB1, CCNB2, CCNF, CCNG2, CCNI, CD109, CD151, CD164, CD1E, CD22, CD244, CD248, CD300A, CD44,
CD46, CD48, CD59, CD72, CD86, CD93, CD96, CD99, CDC20, CDC34, CDC42EP3, CDCA5, CDH2, CDK14, CDK16, CDKN1B, CDKN2C, CDKN3, CDPF1, CDT1, CDX2, CELF2, CENPK, CENPV, CEP55,
CEP70, CERK, CFAP251, CFAP36, CFH, CGAS, CHCHD10, CHD1L, CHML, CHMP1B, CHMP2A, CHPF, CHPT1, CHRAC1, CHURC1-FNTB, CLEC11A, CLEC1B, CLEC9A, CLIC4, CLMN, CLN6, CLU, CMTM3, CNKSR3, CNN2,
CNNM1, CNTLN, COBLL1, COCH, COL14A1, COL9A2, COMMD7, COMT, COPZ1, COQ2, COQ8A, CORO1A, CORO1B, CORO1C, CORO2B, COTL1, COX4I1, COX8C, CPEB2, CPNE1, CPNE8, CPQ, CREB3L2, CREB3L4, CRIP3,
CRMP1, CRTAC1, CRTAP, CRTC3, CSF1R, CSNK1A1, CSNK1E, CSNK1G3, CSPG4, CSRP2, CST7, CTBP2, CTDSP1, CTNNA1, CTNNB1, CTNNBIP1, CTSB, CTSC, CTSZ, CXCR3, CXXC4, CXXC5, CYB5D2, CYB5R3, CYFIP1,
CYP2U1, CYP51A1, CYRIA, CYTH1, CYTIP, DAB2, DAB2IP, DAD1, DAPP1, DAZAP1, DBI, DCAKD, DCBLD1, DCLK2, DCTN5, DDAH2, DDX18, DDX3X, DDX59, DEAF1, DEF8, DELE1, DENND11, DENND3, DENND5A,
DENND6A, DENND6B, DEPDC1, DGAT2L6, DGKI, DHCR24, DHRS3, DHRS7, DHRSX, DIAPH1, DICER1, DLC1, DLGAP5, DLST, DLX1, DNAJB12, DNAJB6, DNAJC1, DNM1, DNM2, DNMT3B, DNPEP, DOCK1, DOCK11, DOCK2,
DOCK5, DOCK8, DOK2, DONSON, DPP10, DPT, DPYD, DPYSL2, DPYSL3, DSC3, DSE, DSG2, DST, DTD1, DTL, DTNA, DTNB, DTX4, DUSP10, DUSP19, DYNC1LI2, E2F7, EBAG9, ECHDC1, ECM1,
EDIL3, EEF1AKMT2, EEF1AKMT3, EEF1G, EEF2, EEF2KMT, EFCC1, EFR3A, EGLN3, EHD3, EID1, EIF1AX, EIF3G, EIF3H, EIF3L, EIF4A1, EIF4E3, EIF4H, ELAPOR2, ELL2, ELL3, ELMO2, ELOF1, ELOVL1, ELOVL5,
ELOVL6, ELP3, EMB, EMC3, EMID1, EMILIN1, EML5, EMP1, ENC1, ENO1, ENPP4, ENPP5, ENTPD4, ENTREP3, EPHB6, EPN1, EPS15L1, EPS8, ERBB2, ERCC1, ERFE, ERGIC3, ERI1, ERI2, ERICH2,
ESYT1, ESYT2, ETS2, ETV1, ETV4, EVA1B, EVI2A, EVI2B, EWSR1, EXTL3, EYA1, EYA4, EZR, F8A1, FADS2, FAHD1, FAHD2B, FAIM, FAM111B, FAM13C, FAM174C, FAM204A, FAM216A, FAM234A, FAM43A,
FAM53B, FAM78A, FAM81A, FAR2, FARP1, FASN, FBLN1, FBN2, FBXL7, FBXO11, FBXO21, FBXO25, FBXO38, FBXO44, FCGR1A, FCGRT, FDFT1, FERMT1, FES, FGD2, FGD3, FGF9, FHOD1, FILIP1L, FKBP5,
FLOT2, FMNL2, FMNL3, FMOD, FNIP2, FNTA, FOCAD, FOSL2, FOXA1, FOXF2, FOXM1, FOXO3, FOXP2, FPGS, FRAT2, FRMD4B, FRMD6, FSCN1, FSTL5, FTH1, FTL, FUCA2, FURIN, FUT4, FUT7,
FUT8, FXN, FYN, FZD1, FZD4, FZD8, FZD9, G6PC3, GABARAPL1, GABRA3, GABRA4, GALC, GALNT2, GALNT3, GANAB, GANC, GAS1, GAS2L3, GATA6, GATM, GBGT1, GBP2, GCLC, GCNT4, GET3,
GFY, GGH, GIMAP5, GINS2, GJD3, GLB1, GLDC, GLG1, GLIPR1, GLT8D1, GLUL, GLYR1, GMNN, GMPR2, GNAI1, GNAI2, GNAQ, GNAZ, GNB4, GNG10, GNG11, GNG12, GNG2, GNL3, GNPDA1,
GOLGA7, GOLGA8A, GOLM1, GOLPH3, GOLT1A, GOLT1B, GP9, GPC1, GPD2, GPR132, GPR150, GPR153, GPR158, GPR176, GPR65, GPR84, GPSM3, GPX1, GPX4, GRB10, GREM1, GRID1, GRPEL2, GSC, GSK3A,
GSN, GSPT2, GSTP1, GTF3A, GTF3C5, GTSE1, GXYLT1, GYPC, GYPE, H1-10, H2AX, H2BC9, H2BW2, H3C7, H4C15, H6PD, HAAO, HACD1, HACD4, HADHA, HCLS1, HDAC2, HDAC5, HDAC9, HDGFL3,
HDHD2, HEATR6, HENMT1, HEXB, HGH1, HGSNAT, HIC2, HID1, HLA-B, HLA-C, HLX, HMCES, HMGA1, HMGA2, HMGB3, HMGCR, HMGCS1, HMGXB3, HMX3, HNF4G, HNRNPA1, HNRNPLL, HNRNPUL2, HOMER2, HOXA10,
HOXA3, HOXA4, HOXA5, HOXA7, HOXA9, HOXB7, HOXC4, HPGD, HRNR, HS3ST4, HS6ST2, HSD17B11, HSD17B12, HSH2D, HSPA1A, HSPA4L, HSPB1, HSPB7, HSPH1, HTATIP2, HTR1F, HTRA3, HUNK, HVCN1, IAH1,
ICAM2, ICAM3, ID1, ID2, ID3, IDH1, IDH2, IDH3G, IFITM2, IFT172, IFT38, IFT74, IGF1R, IGF2BP3, IGLL5, IGSF3, IGSF9B, IKZF3, IL12A, IL17B, IL17RC, IL1RN, IL21R, IL27RA, IL2RG,
IL6R, IL6ST, ILK, IMPDH2, ING4, INPP1, INPP5F, INSIG1, INSM1, IQCJ-SCHIP1, IRAG2, IRF2, IRF2BP2, IRF8, IRS1, IRX3, ISG20, ISL2, ISM2, ITGA2, ITGAL, ITGB7, ITM2C, ITPK1, ITPRIPL2,
JAM2, JAML, JAZF1, JMJD1C, JMJD8, JPH1, JUND, JUP, KARS1, KAZALD1, KBTBD13, KCNA5, KCNG1, KCNK3, KCNK5, KCNMA1, KCNQ3, KDM5C, KDM6A, KHDRBS3, KIAA0930, KIAA1614, KIF20A, KIF21A, KIF21B,
KIF24, KIF3C, KIF7, KIFC3, KIRREL1, KLF13, KLF3, KLF8, KLF9, KLHL14, KLHL22, KLHL9, KLRC3, KLRC4, KLRC4-KLRK1, KLRF2, KLRK1, KNSTRN, KPNA2, KRI1, KSR1, L3HYPDH, L3MBTL3, LACTB2, LAMP5,
LAPTM5, LARS1, LCK, LCMT2, LCN8, LCP2, LDAH, LDHA, LDLR, LEPROT, LEPROTL1, LGALS1, LGI2, LGMN, LGR4, LGR6, LHFPL1, LILRA1, LILRA2, LIMK1, LIMS2, LIN28B, LINGO3, LIPC, LITAF,
LMO2, LMO4, LMO7, LNX1, LOC112694756, LONRF1, LONRF3, LPAR1, LPAR5, LPCAT1, LPIN1, LPXN, LRATD2, LRFN2, LRIF1, LRIG3, LRP10, LRP5, LRRC20, LRRC24, LRRC41, LRRFIP2, LRTM3, LSP1, LTBP1,
LURAP1L, LY6E, LY75-CD302, LY86, LY9, LYN, MAFF, MAFG, MAGED2, MAGEF1, MAGEH1, MAP10, MAP2K1, MAP3K1, MAP3K20, MAP3K21, MAP3K5, MAP3K8, MAP4K2, MAP4K4, MAP7D1, MAP7D2, MAP9, MAPDA, MAPK11,
MARCKS, MARCKSL1, MATN4, MAZ, MBNL1, MBOAT2, MCCC1, MCEMP1, MCM4, MCM5, MCM7, MCOLN2, MCRIP1, MCRS1, MCUB, MDFIC, MDH2, MEF2C, MEGF10, MEGF9, MEIS1, MELK, MELTF, METRNL, MFAP3L,
MGAT5, MGAT5B, MGRN1, MGST2, MGST3, MICAL1, MICOS10-NBL1, MICU3, MID2, MINPP1, MISO1, MITF, MKNK2, MLC1, MLH3, MLKL, MMAB, MMP1, MMP11, MMP14, MMP15, MMP16, MMP17, MOB3A, MOB3B,
MOCS1, MORC4, MPC1, MPP3, MPZ, MPZL3, MRC2, MRE11, MRPL3, MRPL33, MRPL37, MRPS18B, MRPS33, MRTFA, MRTO4, MSH2, MSH6, MSMO1, MTA2, MTAP, MTCL3, MTDH, MTFR1L, MTHFR, MTMR10,
MTMR12, MTMR2, MUSK, MVB12A, MVB12B, MVD, MVP, MYCBPAP, MYD88, MYG1, MYL12A, MYL12B, MYO1B, MYO1E, MYO1F, MYO3A, MYRIP, MZT2A, NAA40, NAGA, NAP1L5, NARS2, NCAM1, NCAPD3, NCAPG,
NCAPG2, NCAPH, NCK2, NCOR2, NCS1, NDRG1, NDRG2, NDUFS5, NECTIN3, NEK7, NELFCD, NEO1, NES, NETO2, NEXN, NFATC2, NFE2, NFIL3, NFKBIE, NFYB, NGRN, NIBAN2, NIPAL2, NIPSNAP2, NIPSNAP3B,
NKX3-1, NLGN4X, NLRC3, NLRP14, NLRP3, NOC4L, NOG, NOL4L, NONO, NOP53, NOTCH1, NPR1, NPRL2, NR2F6, NRM, NRROS, NRSN2, NSMAF, NSMF, NT5C, NT5E, NUDT12, NUDT19, NUDT22, NUDT3,
NUF2, NUMBL, NUP62, NUP62CL, NUP88, NUSAP1, OAZ2, OCEL1, ODF2L, OGFR, OGFRL1, OR2W3, ORAI1, OSBPL5, OXER1, OXR1, P2RX1, P2RY1, P2RY14, P2RY8, P4HB, PABPC1, PABPC4L, PACS2, PAIP2,
PALLD, PALM2AKAP2, PAN3, PAQR7, PARD6G, PARVG, PAWR, PAX9, PBDC1, PBX3, PCBD1, PCDH8, PCDHB16, PCDHGA5, PCDHGB5, PCDHGC3, PCED1A, PCMTD1, PCSK6, PCTP, PCYOX1L, PCYT1B, PCYT2, PDCD7, PDE3B,
PDE4D, PDE7A, PDGFD, PDGFRB, PDXDC1, PECAM1, PEG10, PER3, PEX26, PFKFB3, PFN2, PGBD2, PGGT1B, PGK1, PGM1, PGM2, PGRMC1, PHACTR2, PHACTR4, PHC2, PHETA2, PHF19, PHF20L1, PHLDB1, PHLPP1,
PI16, PIEZO1, PIF1, PIGM, PIK3C2A, PIK3C2B, PIMREG, PIP4K2A, PIP4P2, PIP5K1B, PITPNA, PITPNC1, PKDCC, PKIA, PKM, PKNOX1, PLA2G4A, PLAAT1, PLCB2, PLCD3, PLCXD1, PLD3, PLEK, PLEKHA5, PLEKHG3,
PLEKHH3, PLEKHJ1, PLEKHO1, PLEKHO2, PLIN2, PLK1, PLOD2, PLP2, PLPP7, PLSCR4, PLXDC2, PLXNA1, PLXNB1, PLXNB2, PLXND1, PNMA8B, PNRC1, POLE4, POLR1F, POMC, PON2, POPDC1, POTEB3, PPAN-P2RY11, PPDPF,
PPFIA2, PPIC, PPID, PPIE, PPP1R14C, PPP1R16B, PPP1R9B, PPP2R1A, PPP2R3C, PPP2R5C, PPP3CA, PPP3CC, PRAG1, PRC1, PRDM11, PRDM5, PREX1, PRICKLE1, PRICKLE2, PRIM1, PRKACB, PRKCE, PRKCH, PRKCSH, PROS1,
PRPS2, PRR11, PRR13, PRRG4, PRSS12, PSD4, PSIP1, PSMD2, PTDSS1, PTGER4, PTGS1, PTGS2, PTK2, PTK2B, PTPMT1, PTPN1, PTPN12, PTPN13, PTPN18, PTPN6, PTPN7, PTPRB, PTPRC, PTPRD, PTPRG,
PTPRJ, PTPRK, PTPRR, PTTG1, PTTG1IP, PUDP, PYGL, PYROXD1, QARS1, QKI, QNG1, QPRT, QSOX1, RAB11FIP4, RAB13, RAB15, RAB1B, RAB2A, RAB32, RAB34, RAB37, RAB39A, RAB40B, RAB43, RAB5B,
RAB6C, RAB9B, RABEP2, RAC2, RAD21, RADX, RALGDS, RALY, RAP1GAP2, RAP2B, RARG, RASAL2, RASAL3, RASD2, RASGRP1, RASSF1, RASSF2, RASSF3, RASSF8, RB1CC1, RBBP7, RBFOX2, RBM27, RBMS1, RCAN2,
RCC1L, RCN1, RCN3, REC8, RECK, REEP3, RELB, RELL1, RFC5, RFLNB, RGPD2, RGS2, RHBDF2, RHOQ, RILPL2, RIN3, RINL, RIPOR2, RNASEH2A, RNASET2, RND3, RNF11, RNF125, RNF130, RNF149,
RNF150, RNF167, RNF19B, RNF2, RNF220, RNF227, RNF24, RNF26, RNPEPL1, ROGDI, RORB, RPAP1, RPL14, RPL18A, RPL3, RPL7A, RPS6KA3, RPS6KA4, RRAS2, RRM2, RTCB, RTL3, RTL6, RTL8A, RTL8C,
RTN4, RUNX1, RUNX2, RXRA, RYK, S100A10, S100A11, S100A6, SAMD11, SAMHD1, SAP30, SAP30L, SAR1A, SAR1B, SARAF, SATB1, SAYSD1, SBK1, SC5D, SCAF1, SCAMP2, SCIMP, SCLY, SCN5A, SCPEP1,
SDC2, SDCBP, SEL1L3, SELENON, SELENOP, SEMA3A, SEMA3F, SEMA3G, SEMA4C, SEPSECS, SEPTIN1, SEPTIN11, SEPTIN6, SEPTIN9, SERINC3, SERPINB8, SESN1, SFTPA2, SFXN1, SFXN2, SFXN3, SGCB, SH2B3, SH2D2A, SH2D3C,
SH3BGRL3, SH3BP4, SH3GL1, SH3GL3, SH3RF3, SH3YL1, SHANK1, SHC1, SHMT1, SHROOM1, SHTN1, SIGIRR, SIGMAR1, SIMC1, SIPA1, SIRPA, SIRT7, SKAP2, SKI, SLAMF1, SLC12A7, SLC12A8, SLC13A5, SLC16A2, SLC16A3,
SLC16A5, SLC16A7, SLC16A9, SLC19A2, SLC20A2, SLC22A16, SLC23A1, SLC25A6, SLC26A2, SLC27A2, SLC27A3, SLC2A13, SLC2A3, SLC2A6, SLC35A4, SLC35E2B, SLC35G1, SLC36A4, SLC38A5, SLC39A1, SLC39A13, SLC39A14, SLC39A8, SLC40A1, SLC44A1,
SLC44A2, SLC4A4, SLC4A8, SLC66A1, SLC75A1, SLC7A2, SLC7A3, SLC7A6, SLC7A7, SLC7A8, SLC8A3, SLC9B2, SLFN13, SLITRK4, SMAD9, SMAP1, SMARCA2, SMARCB1, SMC4, SMIM10L2B, SMOC1, SMOX, SMPD4, SMPDL3A, SNCA,
SND1, SNRNP48, SNRPA, SNRPN, SNURF, SNX10, SNX17, SNX18, SNX22, SNX25, SNX3, SNX30, SNX7, SOAT1, SOAT2, SOCS3, SOCS6, SORBS2, SORD, SOWAHD, SOX11, SPAG1, SPART, SPATA20, SPATS2L,
SPECC1, SPECC1L, SPI1, SPNS2, SPNS3, SPOCK3, SPPL2A, SPRY2, SPRY4, SPTBN2, SPTLC2, SQLE, SREBF1, SREBF2, SRGN, SRPK3, SRPRA, SSH3, ST6GAL1, ST8SIA2, STAC, STARD13, STAT5A, STBD1, STEAP3,
STIM1, STIMATE, STING1, STK10, STK38L, STOM, STON1, STOX2, STX7, SUCLG2, SUN2, SUPT3H, SURF4, SUSD1, SUSD3, SYNGR1, SYNGR2, SYNJ2, SYNJ2BP, SYPL1, SYT1, TAB2, TAC4, TADA3, TAF1B,
TAGLN2, TAMM41, TAPT1, TASL, TAX1BP3, TBC1D1, TBC1D10B, TBC1D14, TBC1D15, TBC1D31, TBC1D3G, TBC1D8B, TBC1D9, TBCD, TBCEL, TBKBP1, TBX18, TBXAS1, TCEAL4, TCEAL6, TCERG1, TCF24, TCF7, TCTN1, TECPR2,
TEKT1, TENM3, TES, TESPA1, TEX15, TEX30, TFAP2A, TFDP1, TFEB, TGIF2, THAP4, THBS3, TIGD2, TIMP1, TIPE2, TIRAP, TJP2, TKT, TLCD5, TLE3, TLR1, TLR10, TLR6, TLR9, TMBIM1,
TMBIM6, TMC8, TMEM109, TMEM121, TMEM154, TMEM158, TMEM184B, TMEM185A, TMEM185B, TMEM216, TMEM230, TMEM237, TMEM271, TMEM44, TMEM65, TMEM71, TMPRSS4, TMSB15B, TMT1A, TMX2, TMX4, TNFAIP8, TNFSF13, TNIP2, TOGARAM1,
TOP1MT, TOR4A, TOX2, TOX4, TPBG, TPD52, TPI1, TPM3, TPM4, TRAF3IP3, TRAM2, TRAPPC11, TRAPPC2, TRHDE, TRIB2, TRIM36, TRIM58, TRIM59, TRIM72, TRIO, TRIP13, TRIQK, TRMT11, TRMT9B, TRO,
TRPV5, TSC22D1, TSEN15, TSPAN12, TSPAN7, TSPYL4, TTC14, TTC24, TTC39C, TTC9, TTLL7, TUBA1A, TUBA8, TUBB, TUBB4B, TUBB6, TUFM, TUNAR, TWF2, TWSG1, TXNRD1, TYRO3, UBALD2, UBASH3B, UBB,
UBE2D2, UBE2F, UBE2Z, UBL7, UBLCP1, UBR7, UBXN6, UEVLD, UGT8, ULK1, UNC119B, UNC5B, UPK2, UPK3A, URAD, USP12, USP19, USP33, USP39, USP4, UST, VAMP8, VAT1L, VAV2, VCL,
VEGFC, VHL, VPS25, VPS26B, VPS51, VSIG10, VSIR, WAPL, WASF3, WDFY3, WDR1, WDR11, WDR45B, WDR73, WDR74, WDTC1, WLS, WNT10B, WT1, WWC1, XAF1, XRCC1, XRCC3, XRCC5, XRN2,
YAP1, YBX1, YPEL3, YTHDF3, YWHAQ, YWHAZ, ZBED3, ZBTB10, ZC2HC1A, ZC3H18, ZCCHC7, ZDHHC2, ZDHHC21, ZER1, ZFAND5, ZFHX3, ZFP3, ZFP36L1, ZIK1, ZKSCAN2, ZMYM4, ZMYND15, ZMYND8, ZNF112, ZNF133,
ZNF165, ZNF184, ZNF222, ZNF232, ZNF239, ZNF248, ZNF275, ZNF280D, ZNF284, ZNF302, ZNF311, ZNF32, ZNF320, ZNF347, ZNF35, ZNF350, ZNF354A, ZNF362, ZNF423, ZNF486, ZNF488, ZNF496, ZNF503, ZNF514, ZNF516,
ZNF528, ZNF567, ZNF570, ZNF580, ZNF589, ZNF605, ZNF619, ZNF665, ZNF695, ZNF696, ZNF697, ZNF710, ZNF711, ZNF718, ZNF768, ZNF804A, ZNF829, ZNF84, ZNF93, ZNRF1, ZSWIM6, ZWINT, ZYX
